Organism: Homo sapiens
Source: Enrichr library LINCS L1000 Chem Pert
Set type: genes differentially expressed after treatment with a drug or compound
Resource: https://clue.io/

Up-regulated or higher (21):
- GNL3L (G protein nucleolar 3 like)
- DRD1 (dopamine receptor D1)
- DLGAP1 (DLG associated protein 1)
- CBFA2T2 (CBFA2/RUNX1 partner transcriptional co-repressor 2)
- ALMS1 (ALMS1 centrosome and basal body associated protein)
- MNAT1 (MNAT1 component of CDK activating kinase)
- DNAH9 (dynein axonemal heavy chain 9)
- ADH5 (alcohol dehydrogenase 5 (class III), chi polypeptide)
- CACYBP (calcyclin binding protein)
- CR2 (complement C3d receptor 2)
- ARHGAP28 (Rho GTPase activating protein 28)
- NOTCH1 (notch receptor 1)
- CA12 (carbonic anhydrase 12)
- C5 (complement C5)
- APOE (apolipoprotein E)
- CLPX (caseinolytic mitochondrial matrix peptidase chaperone subunit X)
- DLGAP4 (DLG associated protein 4)
- BATF (basic leucine zipper ATF-like transcription factor)
- DSG2 (desmoglein 2)
- NAXD (NAD(P)HX dehydratase)
- HLTF (helicase like transcription factor)

Down-regulated or lower (5):
- BABAM2 (BRISC and BRCA1 A complex member 2)
- CPOX (coproporphyrinogen oxidase)
- ITGA2B (integrin subunit alpha 2b)
- MAP2K7 (mitogen-activated protein kinase kinase 7)
- ZMIZ1 (zinc finger MIZ-type containing 1)

Set: CPC013 HT29 6H-BRD-K74623475-10.0
